Set: CPC006 SW620 6H-BRD-A62809825-10.0
Species: Homo sapiens
Database: Enrichr library LINCS L1000 Chem Pert
Set type: genes differentially expressed after treatment with a drug or compound
Resource: https://clue.io/

Up-regulated or higher (33):
GBE1, BAG3, CCKBR, PLSCR2, IGF1R, TSKU, COMMD8, CTNNAL1, ARID4B, ATP2B2, GCLC, CEP104, PRDX2, POLR2I, ITPR1, MBD3, NCR1, ZBTB3, INTS9, TNFRSF9, ATP6V0C, DUSP7, TAFAZZIN, L1CAM, WSB1,
ZNF83, TBC1D1, IMPG1, AASS, PNP, OGT, ITGB1BP1, PRPF18

Down-regulated or lower (23):
AFF1, APBA1, ARHGAP25, ATP6V0A2, C1orf35, CDH2, CISD1, CLDN7, CNTNAP1, CPN2, DLEC1, DNASE2, EPOR, EYA2, FXYD5, HNRNPL, HSBP1, NR2F6, PIN1, PKLR, RRN3, SOX11, USP7
